Gene list: CPC005 HA1E 24H-bw-b 70c-10.0
Species: Homo sapiens
Database: Enrichr library LINCS L1000 Chem Pert
Set type: genes differentially expressed after treatment with a drug or compound
Resource: https://clue.io/

Up-regulated or higher (43):
- ABHD5 (abhydrolase domain containing 5, lysophosphatidic acid acyltransferase)
- ADAM28 (ADAM metallopeptidase domain 28)
- ALOX5AP (arachidonate 5-lipoxygenase activating protein)
- ALX3 (ALX homeobox 3)
- APMAP (adipocyte plasma membrane associated protein)
- APOE (apolipoprotein E)
- ARHGAP22 (Rho GTPase activating protein 22)
- ATP6V0A1 (ATPase H+ transporting V0 subunit a1)
- CASKIN2 (CASK interacting protein 2)
- CDC14B (cell division cycle 14B)
- CDK10 (cyclin dependent kinase 10)
- CHMP1B (charged multivesicular body protein 1B)
- CNPY2 (canopy FGF signaling regulator 2)
- COL4A3 (collagen type IV alpha 3 chain)
- CPNE6 (copine 6)
- CRTC3 (CREB regulated transcription coactivator 3)
- CRY2 (cryptochrome circadian regulator 2)
- DICER1 (dicer 1, ribonuclease III)
- DNMT3L (DNA methyltransferase 3 like)
- DPYD (dihydropyrimidine dehydrogenase)
- EHBP1 (EH domain binding protein 1)
- ENPP1 (ectonucleotide pyrophosphatase/phosphodiesterase 1)
- FAM120A (family with sequence similarity 120 member A)
- FBXW10B (F-box and WD repeat domain containing 10B)
- GABPB1 (GA binding protein transcription factor subunit beta 1)
- GADD45B (growth arrest and DNA damage inducible beta)
- GTF2IRD1 (GTF2I repeat domain containing 1)
- HAVCR1 (hepatitis A virus cellular receptor 1)
- HHEX (hematopoietically expressed homeobox)
- HLA-DRA (major histocompatibility complex, class II, DR alpha)
- IGHM (immunoglobulin heavy constant mu)
- KLHL9 (kelch like family member 9)
- MTCL1 (microtubule crosslinking factor 1)
- MYO1F (myosin IF)
- NPEPL1 (aminopeptidase like 1)
- NR3C1 (nuclear receptor subfamily 3 group C member 1)
- PIK3R3 (phosphoinositide-3-kinase regulatory subunit 3)
- SCCPDH (saccharopine dehydrogenase (putative))
- STK10 (serine/threonine kinase 10)
- TBC1D1 (TBC1 domain family member 1)
- TMEM230 (transmembrane protein 230)
- ZWILCH (zwilch kinetochore protein)
- ZWINT (ZW10 interacting kinetochore protein)

Down-regulated or lower (39):
- ATP2B2 (ATPase plasma membrane Ca2+ transporting 2)
- KIF5C (kinesin family member 5C)
- IGHM (immunoglobulin heavy constant mu)
- MTERF3 (mitochondrial transcription termination factor 3)
- ZSCAN16 (zinc finger and SCAN domain containing 16)
- CCL5 (C-C motif chemokine ligand 5)
- ZSCAN12 (zinc finger and SCAN domain containing 12)
- ZNHIT2 (zinc finger HIT-type containing 2)
- ZNF783 (zinc finger protein 783)
- AGK (acylglycerol kinase)
- HFE (homeostatic iron regulator)
- IL27RA (interleukin 27 receptor subunit alpha)
- BPESC1 (blepharophimosis, epicanthus inversus and ptosis candidate 1)
- ANKEF1 (ankyrin repeat and EF-hand domain containing 1)
- GYPB (glycophorin B (MNS blood group))
- GNB5 (G protein subunit beta 5)
- GABRA6 (gamma-aminobutyric acid type A receptor subunit alpha6)
- TSKU (tsukushi, small leucine rich proteoglycan)
- PTPRK (protein tyrosine phosphatase receptor type K)
- EFCAB11 (EF-hand calcium binding domain 11)
- EIF5B (eukaryotic translation initiation factor 5B)
- DDX6 (DEAD-box helicase 6)
- CDC14A (cell division cycle 14A)
- CFLAR (CASP8 and FADD like apoptosis regulator)
- ZZEF1 (zinc finger ZZ-type and EF-hand domain containing 1)
- ZNHIT6 (zinc finger HIT-type containing 6)
- FCER1G (Fc epsilon receptor Ig)
- LPGAT1 (lysophosphatidylglycerol acyltransferase 1)
- PTPN1 (protein tyrosine phosphatase non-receptor type 1)
- DKC1 (dyskerin pseudouridine synthase 1)
- ACTL8 (actin like 8)
- ZYX (zyxin)
- OPLAH (5-oxoprolinase, ATP-hydrolysing)
- MICALL1 (MICAL like 1)
- LRRC15 (leucine rich repeat containing 15)
- ATP2C1 (ATPase secretory pathway Ca2+ transporting 1)
- GFRA2 (GDNF family receptor alpha 2)
- NOP14-AS1 (NOP14 antisense RNA 1)
- NALF2 (NALCN channel auxiliary factor 2)
